Organism: Homo sapiens
Source: Harmonizome dataset Tahoe Therapeutics Tahoe 100M Perturbation Atlas
Set type: drug perturbation
Association: gene-drug perturbation associations by differential expression of gene following drug perturbation
Measurement: gene expression by RNA-seq

Increased expression (100):
- GAPDH (glyceraldehyde-3-phosphate dehydrogenase)
- ERRFI1 (ERBB receptor feedback inhibitor 1)
- TM4SF1 (transmembrane 4 L six family member 1)
- TXNRD1 (thioredoxin reductase 1)
- MT2A (metallothionein 2A)
- FMNL2 (formin like 2)
- CAPRIN2 (caprin family member 2)
- WWTR1 (WW domain containing transcription regulator 1)
- GPRC5A (G protein-coupled receptor class C group 5 member A)
- KLF6 (KLF transcription factor 6)
- MACF1 (microtubule actin crosslinking factor 1)
- EZR (ezrin)
- BCAR3 (BCAR3 adaptor protein, NSP family member)
- ERO1A (endoplasmic reticulum oxidoreductase 1 alpha)
- HMGA1 (high mobility group AT-hook 1)
- KMT2E (lysine methyltransferase 2E (inactive))
- PSD3 (pleckstrin and Sec7 domain containing 3)
- SPAG9 (sperm associated antigen 9)
- DST (dystonin)
- BIRC3 (baculoviral IAP repeat containing 3)
- LDHA (lactate dehydrogenase A)
- EREG (epiregulin)
- HSPA8 (heat shock protein family A (Hsp70) member 8)
- EEF2 (eukaryotic translation elongation factor 2)
- MT1X (metallothionein 1X)
- RUNX1 (RUNX family transcription factor 1)
- SERPINE1 (serpin family E member 1)
- MT1E (metallothionein 1E)
- PABPC1 (poly(A) binding protein cytoplasmic 1)
- ASAP1 (ArfGAP with SH3 domain, ankyrin repeat and PH domain 1)
- SQSTM1 (sequestosome 1)
- BNIP3L (BCL2 interacting protein 3 like)
- RERE (arginine-glutamic acid dipeptide repeats)
- NPAS2 (neuronal PAS domain protein 2)
- JMJD1C (jumonji domain containing 1C)
- PHLDA1 (pleckstrin homology like domain family A member 1)
- ARRDC3 (arrestin domain containing 3)
- NAMPT (nicotinamide phosphoribosyltransferase)
- ANGPTL4 (angiopoietin like 4)
- LOC112694756 (uncharaterized LOC112694756)
- UBC (ubiquitin C)
- PTPN12 (protein tyrosine phosphatase non-receptor type 12)
- RPL26 (ribosomal protein L26)
- EMP1 (epithelial membrane protein 1)
- PYGL (glycogen phosphorylase L)
- SLC4A7 (solute carrier family 4 member 7)
- CXCL8 (C-X-C motif chemokine ligand 8)
- RAB7A (RAB7A, member RAS oncogene family)
- HSP90AB1 (heat shock protein 90 alpha family class B member 1)
- GCLM (glutamate-cysteine ligase modifier subunit)
- SLC38A2 (solute carrier family 38 member 2)
- EEF1A1 (eukaryotic translation elongation factor 1 alpha 1)
- ZEB1 (zinc finger E-box binding homeobox 1)
- FTH1 (ferritin heavy chain 1)
- TPT1 (tumor protein, translationally-controlled 1)
- RPS12 (ribosomal protein S12)
- HNRNPA2B1 (heterogeneous nuclear ribonucleoprotein A2/B1)
- HSPA9 (heat shock protein family A (Hsp70) member 9)
- HOOK2 (hook microtubule tethering protein 2)
- ADAR (adenosine deaminase RNA specific)
- ENO1 (enolase 1)
- SEMA4B (semaphorin 4B)
- SPTAN1 (spectrin alpha, non-erythrocytic 1)
- RAI1 (retinoic acid induced 1)
- HSP90AA1 (heat shock protein 90 alpha family class A member 1)
- IGF2BP2 (insulin like growth factor 2 mRNA binding protein 2)
- CFLAR (CASP8 and FADD like apoptosis regulator)
- SPRY4 (sprouty RTK signaling antagonist 4)
- AHNAK (AHNAK nucleoprotein)
- ZBTB38 (zinc finger and BTB domain containing 38)
- YWHAQ (tyrosine 3-monooxygenase/tryptophan 5-monooxygenase activation protein theta)
- ITPR3 (inositol 1,4,5-trisphosphate receptor type 3)
- MINDY2 (MINDY lysine 48 deubiquitinase 2)
- ANXA1 (annexin A1)
- ASAP2 (ArfGAP with SH3 domain, ankyrin repeat and PH domain 2)
- DENND5A (DENN domain containing 5A)
- ITGB1 (integrin subunit beta 1)
- SEC24A (SEC24 homolog A, COPII component)
- SCD (stearoyl-CoA desaturase)
- PTP4A2 (protein tyrosine phosphatase 4A2)
- EEF1G (eukaryotic translation elongation factor 1 gamma)
- KCNMA1 (potassium calcium-activated channel subfamily M alpha 1)
- TXNIP (thioredoxin interacting protein)
- NIBAN2 (niban apoptosis regulator 2)
- PGK1 (phosphoglycerate kinase 1)
- AFF4 (ALF transcription elongation factor 4)
- MYH10 (myosin heavy chain 10)
- HOMER1 (homer scaffold protein 1)
- PARP4 (poly(ADP-ribose) polymerase family member 4)
- SOD2 (superoxide dismutase 2)
- JUN (Jun proto-oncogene, AP-1 transcription factor subunit)
- RPS2 (ribosomal protein S2)
- PHLDB2 (pleckstrin homology like domain family B member 2)
- SYAP1 (synapse associated protein 1)
- EIF4A2 (eukaryotic translation initiation factor 4A2)
- TFRC (transferrin receptor)
- RGS4 (regulator of G protein signaling 4)
- RAPH1 (Ras association (RalGDS/AF-6) and pleckstrin homology domains 1)
- DNAJC5 (DnaJ heat shock protein family (Hsp40) member C5)
- EGR1 (early growth response 1)

Decreased expression (100):
PTMA, TMSB10, FTL, VIM, RPL31, ENO2, DLG1, CADM2, HSP90B1, RPS19, SEMA3A, TNS3, SEMA3C, RPS6, EHBP1, RPLP1, EFNA5, IL1RAPL1, TP63, RPL35A, SRGAP1, CFAP299, ZC3HAV1, EGFR, EPHA4,
ANKRD12, RPL37A, WASF2, COL5A2, TANC2, ATRX, RPS24, EPB41, PNISR, TIMP2, SLC39A10, TTC28, PIAS2, RPS23, RSF1, HLA-A, RAD51B, ANKRD11, RPS14, RPLP2, TTC3, DDX60L, DPH6, PTK2, DPYD,
CSMD3, CCDC91, RIGI, THOC2, SRSF11, SP100, FNDC3B, TBCA, CALD1, LUC7L3, IBTK, RPS17, RBM25, MBD5, ZNF609, RPS29, RPL28, AEBP2, CUX1, N4BP2L2, WSB1, SMCHD1, IMMP2L, RPS20, ABCA1,
TPRG1, PPDPF, PDIA3, SETD5, ZMIZ2, S100A9, IFIT2, APOLD1, RPL36, CENPF, PACS1, OGDH, MAP4, RASSF8, FOXN3, RPS5, SLC25A37, ADGRL3, KDM4B, ISG15, RPL19, RPS13, SOS2, TNFAIP2, EXOC4

Set: Lapatinib ditosylate_MIA PaCa-2
Lapatinib ditosylate perturbation in MIA PaCa-2 cell line (Tahoe Therapeutics)
